# Dapagliflozin ((2S)-1,2-propanediol, hydrate)_A-427

Organism: Homo sapiens
Source: Harmonizome dataset Tahoe Therapeutics Tahoe 100M Perturbation Atlas
Set type: drug perturbation
Association: gene-drug perturbation associations by differential expression of gene following drug perturbation
Measurement: gene expression by RNA-seq

Dapagliflozin ((2S)-1,2-propanediol, hydrate) perturbation in A-427 cell line (Tahoe Therapeutics)

Increased expression (100):
- PCBP2 (poly(rC) binding protein 2)
- HSP90AB1 (heat shock protein 90 alpha family class B member 1)
- ITGB1 (integrin subunit beta 1)
- SCD (stearoyl-CoA desaturase)
- YAP1 (Yes1 associated transcriptional regulator)
- CCNL1 (cyclin L1)
- MMP12 (matrix metallopeptidase 12)
- SMURF2 (SMAD specific E3 ubiquitin protein ligase 2)
- HMGA1 (high mobility group AT-hook 1)
- ERRFI1 (ERBB receptor feedback inhibitor 1)
- POTEF (POTE ankyrin domain family member F)
- VMP1 (vacuole membrane protein 1)
- TPM3 (tropomyosin 3)
- CDK17 (cyclin dependent kinase 17)
- SERPINB2 (serpin family B member 2)
- TMEM41B (transmembrane protein 41B)
- TXNRD1 (thioredoxin reductase 1)
- UBC (ubiquitin C)
- NHSL1 (NHS like 1)
- TMEM123 (transmembrane protein 123)
- HSPA9 (heat shock protein family A (Hsp70) member 9)
- XPO1 (exportin 1)
- MED13L (mediator complex subunit 13L)
- PDGFC (platelet derived growth factor C)
- KDM3A (lysine demethylase 3A)
- PDE4D (phosphodiesterase 4D)
- NDUFV2 (NADH:ubiquinone oxidoreductase core subunit V2)
- CPOX (coproporphyrinogen oxidase)
- CLTC (clathrin heavy chain)
- HSP90B1 (heat shock protein 90 beta family member 1)
- PDIA6 (protein disulfide isomerase family A member 6)
- RTN4 (reticulon 4)
- TIPARP (TCDD inducible poly(ADP-ribose) polymerase)
- EGLN1 (egl-9 family hypoxia inducible factor 1)
- RPL3 (ribosomal protein L3)
- CALR (calreticulin)
- EEF2 (eukaryotic translation elongation factor 2)
- PUM2 (pumilio RNA binding family member 2)
- WDR43 (WD repeat domain 43)
- VCL (vinculin)
- KDM6A (lysine demethylase 6A)
- TUBA1B (tubulin alpha 1b)
- JMJD1C (jumonji domain containing 1C)
- USP14 (ubiquitin specific peptidase 14)
- NUP58 (nucleoporin 58)
- PABPC1 (poly(A) binding protein cytoplasmic 1)
- PHLDA1 (pleckstrin homology like domain family A member 1)
- PTGES3 (prostaglandin E synthase 3)
- RAB7A (RAB7A, member RAS oncogene family)
- HNRNPA1 (heterogeneous nuclear ribonucleoprotein A1)
- DYRK1A (dual specificity tyrosine phosphorylation regulated kinase 1A)
- ADAM9 (ADAM metallopeptidase domain 9)
- RPS18 (ribosomal protein S18)
- NPM1 (nucleophosmin 1)
- LRPPRC (leucine rich pentatricopeptide repeat containing)
- XPOT (exportin for tRNA)
- ADAM17 (ADAM metallopeptidase domain 17)
- TBL1XR1 (TBL1X/Y related 1)
- DIP2B (DIP2 acetate--CoA ligase B (putative))
- APP (amyloid beta precursor protein)
- CLDND1 (claudin domain containing 1)
- EIF4G2 (eukaryotic translation initiation factor 4 gamma 2)
- HDGF (heparin binding growth factor)
- SREK1 (splicing regulatory glutamic acid and lysine rich protein 1)
- EIF4G1 (eukaryotic translation initiation factor 4 gamma 1)
- ECT2 (epithelial cell transforming 2)
- HNRNPH1 (heterogeneous nuclear ribonucleoprotein H1)
- AXIN2 (axin 2)
- SETD5 (SET domain containing 5)
- HUWE1 (HECT, UBA and WWE domain containing E3 ubiquitin protein ligase 1)
- ATP5F1B (ATP synthase F1 subunit beta)
- NLGN1 (neuroligin 1)
- SPATS2 (spermatogenesis associated serine rich 2)
- HLA-A (major histocompatibility complex, class I, A)
- USP34 (ubiquitin specific peptidase 34)
- MCL1 (MCL1 apoptosis regulator, BCL2 family member)
- KRR1 (KRR1 small subunit processome component)
- TM9SF3 (transmembrane 9 superfamily member 3)
- PSME4 (proteasome activator subunit 4)
- BCHE (butyrylcholinesterase)
- PSMD2 (proteasome 26S subunit ubiquitin receptor, non-ATPase 2)
- SYNCRIP (synaptotagmin binding cytoplasmic RNA interacting protein)
- PRKDC (protein kinase, DNA-activated, catalytic subunit)
- HSPA4 (heat shock protein family A (Hsp70) member 4)
- HNRNPA3 (heterogeneous nuclear ribonucleoprotein A3)
- IPO7 (importin 7)
- MATR3 (matrin 3)
- RRM2 (ribonucleotide reductase regulatory subunit M2)
- UBA6 (ubiquitin like modifier activating enzyme 6)
- NBAS (NBAS subunit of NRZ tethering complex)
- MARCHF6 (membrane associated ring-CH-type finger 6)
- PGK1 (phosphoglycerate kinase 1)
- UHMK1 (U2AF homology motif kinase 1)
- FUBP1 (far upstream element binding protein 1)
- ADAR (adenosine deaminase RNA specific)
- TNPO1 (transportin 1)
- DIAPH1 (diaphanous related formin 1)
- TRA2B (transformer 2 beta homolog)
- TENM3 (teneurin transmembrane protein 3)
- DIAPH3 (diaphanous related formin 3)

Decreased expression (100):
SEMA3A FTL TMSB10 VIM PCDH7 AREG RPLP1 GAPDH ZBTB20 RPS19 CNRIP1 ZNF804A EHBP1 SLC7A11 MYL12B RPL26 RPL36 RPL12 HMGA2 EDN1 TAF1D ZSWIM6 HSPA5 RPS6 WSB1
ZNF638 RPS27A EIF1 BPTF RPL8 ARL6IP1 CAVIN1 ERC1 RPL23 DPYD CCND1 TEAD1 RPL37A RPL35A INTS6 LRRC23 EIF4G3 SEC62 RACK1 ST6GAL1 PHACTR4 R3HDM2 LOC112694756 HSPB1 YBX3
H1-0 RPL28 RPS17 AHNAK RPS8 RPS16 TBCA AKAP12 VDAC1 BRCA1 ARHGEF10 RIMS2 EXOC4 ASNS MYL12A RPS3 RPS27 CCSER1 MARCHF4 TNFRSF10D CSGALNACT1 NBEAL1 EXOC6B DNAJA1 BIRC3
ANKRD12 ANKIB1 STXBP5 GOLGA4 RALGAPA1 ARIH1 DUSP16 EZR RPL34 TPT1 SF3B2 TTC3 SRP72 CRIM1 NPR2 CDK13 WWC1 PPP2CB ST13 RPL27A RBMS3 RPL11 EFNA5 EIF2S2 HMGB1
